Organism: Homo sapiens
Source: Enrichr library L1000 Kinase and GPCR Perturbations
Set type: genes differentially expressed after knockdown, knockout, mutation or overexpression of the named gene
Resource: https://clue.io/

Up-regulated or higher (300):
ABCC9 ABTB2 ACTR8 ADAM22 ADARB2 ADRA1A AFAP1 AGO4 AGXT AKAP10 ALK ANKRD26 ANKS1B APBA1 ARFGAP1 ARMC8 ASIC2 ASTN1 ATP6V0A4 ATXN7L1 AZGP1P1 BBS9 BMP1 BPY2 BTF3P11
C5AR2 C8A CA8 CALCR CAMK2A CAMSAP2 CAPN10 CCR1 CCR8 CD160 CFAP410 CFHR4 CHRNA6 CIITA CILK1 CKM CLDN14 CMKLR1 COL19A1 COPB2 COPS8 CRYGC CYP2C9 CYP3A43 CYP7B1
DBT DCAF13 DDX43 DELEC1 DHODH DIP2C DLG5 DNAH2 DNMT3L DOK3 EBNA1BP2 EEA1 EEF1G EPHA3 ESR1 FAM90A1 FBLN1 FCGR1A FCGR2C FETUB FGF12 FGF20 FOXO4 GABRA3 GABRB2
GABRR2 GAK GAN GBX1 GCKR GCM1 GDAP2 GDF9 GIPR GLRA3 GON4L GP5 GPR22 GPR68 GPR75 GPR85 GRIA3 GRIA4 GRID2 GRIN2B GRM5 GRTP1 H2AP H4C7 HABP4
HAND2 HEG1 HEXA-AS1 HGC6.3 HOXD9 HRH2 HSD3B1 HSPB3 HTR1E HTR4 IFNW1 IL12RB1 IL26 IQCK IRS4 ITIH4 ITPK1 KCNAB3 KCNJ9 KDM4B KERA KIF26B KIR2DL4 KIR2DS1 KIR2DS4
KIT KLHL20 KLHL35 KLRA1P KRT19P2 KRT38 LAMB4 LILRB4 LINC00588 LINC01558 LOC100093698 LOC100131825 LOC220594 LPAL2 LRTM1 LY6G6E MAGEA8 MAGEC2 MAGOH2P MAP4 MAPK4 MAPK7 MASP2 MC3R MEAK7
MERTK MINAR1 MLN MMP16 MMP27 MSX2 MTMR8 MUSK MYF5 MYLK3 NAT2 NCAM2 NEU2 NEUROD2 NEUROG3 NOP14-AS1 NPHP1 NPY2R NUDCD3 OCLM OPN1SW OR3A2 OSGIN2 PACC1 PCDH11X
PCSK6 PDGFRA PGAM1 PHACTR1 PKDREJ PLA2R1 PLAAT2 PLOD3 PMFBP1 POLG PPFIA2 PPIA PPP1R3A PRDM9 PRKAB2 PRKACG PRKD1 PRKG1 PRKN PRLR PRO2012 PRR34 PRSS23 PSG11 PTGER3
PTPN21 PURG PUS7 PVT1 PWAR5 QTMAN RAB3GAP2 RAD21L1 RAPSN RFPL1 RNF114 RNMT RPL23A RPL32 RPL34 RPL37 RPL39 RPL7 RPL7A RPS13 RPS14 RPS23 RPS27 RPS4X RRP15
SCARB1 SEC22A SEMA3D SENP5 SGCD SGCG SHH SIK2 SIRT4 SIRT5 SLC24A2 SLC9A2 SMIM14 SMIM2 SNU13 SP100 SPAM1 SPATA2 SPIDR SPIN2A SS18L1 SSX5 ST8SIA2 STAM2 SUV39H2
TAS2R3 TAX1BP1 TBCD TCEAL4 TCL6 TDRKH TECPR2 TEP1 TEX11 TEX13A TFIP11 TIMM17A TMEM70 TMOD2 TNIP2 TNR TPT1 TRGV5 TRIM62 TRMT9B TRPC3 TRPC4 TRPC5 TTLL5 URB1
USP6 VIPAS39 VPS13B VTI1B VWA7 WNT3 XKR8 XYLB YARS1 ZDHHC7 ZFP2 ZFTRAF1 ZFYVE26 ZGPAT ZKSCAN4 ZNF154 ZNF214 ZNF225 ZNF34 ZNF460 ZNF471 ZNF484 ZNF639 ZNF696 ZNF81

Down-regulated or lower (300):
SPINT3, IFNA7, TMEM74B, PCDHGA3, ZER1, H2BC14, BLVRA, SIGLEC5, PRY, CFL1, COL4A3, NKX6-1, SYT2, NF2, H2BC17, RBMS2, NECTIN1, CEP295, CHKA, CYP4F12, MRPL20, TCP10L, NALF2, DCAF7, RPL27,
ZIC4, MKI67, H3C12, DTNB, CHRM2, SLC24A1, CDC27, ONECUT1, HES2, ZNF816, NUP188, PNPLA2, ARK2N, OR7E19P, TBL1Y, SETD1A, MCPH1, UBE2C, BCCIP, SLC22A6, TBX5, SLC9A7, RPGRIP1, PIAS1, LATS1,
KRTAP1-3, FIS1, USP49, APAF1, VHL, MPZ, MYCL, IFT22, NYX, HCCS, ARAF, GPR137, NPBWR2, XRCC3, ELK1, USP27X, DCC, HNRNPH1, DNAJB12, CETN1, CABP5, AKT2, ATF6B, HECW1, NEU3,
DAGLA, KLF8, PRKACA, KRT37, MAPKAPK5-AS1, IFNA21, RAB40C, PPIEL, LRRC41, GNAT3, DCAKD, RBMY2FP, LIMD1, MAST1, ADAM30, MSN, ZNF286A, CCZ1, IMPG2, TAOK2, CPSF6, TNFRSF25, BCL2, ELP6, LRRN2,
GUCY2D, DMC1, NOL12, KCNB2, LINC00837, MAP3K19, MPC2, TRPM6, CBL, ALDOAP2, GSN-AS1, LIPE, MED14, MACROH2A2, SLC12A4, FOXN3-AS2, H4C2, KRTAP5-9, PNMA3, SQSTM1, PBX2, EML3, HERC2P3, RHO, LIG3,
LOC100505960, CIB2, PEX10, DBF4B, FER1L4, RPS6KB2, SLC39A9, H2AX, PFKFB2, FOXN1, KIF24, OR2S2, LRAT, SUZ12, CDC20, GLYR1, COG4, RPS10, OR5I1, GUCA1A, TBC1D22B, BUB1, PPP2R2D, CRHR2, CPTP,
RFX3, LGALS13, VENTXP1, GPRIN2, CHRNA2, MAFK, PKN2, CASR, PUS1, TNPO2, PEX19, RNF5, SMC4, HNRNPU, PXN, TMEM8B, CFAP74, ADAMTS6, CBX8, TBR1, CYSLTR1, CEP135, RXRB, DKFZP434C153, GFOD3P,
GJA8, BAZ2A, CDC14A, PCDHGB6, TRPM3, UROD, GLP1R, MCF2, TRIM10, NPTXR, TRMU, CDK5R2, ABRAXAS2, TECTA, COTL1, NDST1, TSPY1, PPP5C, POLDIP3, LRRC37BP1, GRIK5, LOC79015, ACRV1, ADAM18, DFFA,
LSM4, OR7C1, H4C13, CPNE6, FSHR, LARGE1, PPM1G, EZH2, VPS53, RRH, KIF22, MLL4, KCNA4, SNX29, CNOT9, CAPN11, GPR31, A4GNT, CASP6, H3C11, BTNL2, THRA, LOC145678, OR10H2, PIWIL2,
DCAF15, CEP250, LOC100129648, PAFAH1B3, ATOSB, CCDC144A, PLCB2, TWF2, GABRG3, RAB11FIP3, GTSE1, GRK2, FOSL1, LOC400084, CACNA1F, EDRF1, RFX2, BTG4, MARK2, NOS1, CORT, GMEB1, CEP68, SMG9, U2AF2,
C6orf15, CST8, PMAIP1, FOXC2, UBC, TIMELESS, BIRC5, VIPR2, IFNA4, NAG18, KIR3DX1, GTF2A2, HDAC6, CWF19L1, FAAP24, BMP6, TCF20, SUV39H1, SAMD4B, VAC14, OR11A1, GJC2, RRP7A, TAF9B, PLK1,
MUL1, ZXDB, RPS3A, PRPS1L1, DKFZP434A062, EFNA2, GJB4, EPB42, LOC441204, SIGLEC8, CNTNAP3B, ANP32CP, VN1R1, NEK2, P2RX2, FOXJ3, HTR6, ZNF609, PRX, THTPA, USH2A, SLC5A2, ZC4H2, ZNF614, MAP1S

Set: PRKCH knockdown 96h A375
